BRD-K30581008
Homo sapiens, Harmonizome dataset LINCS L1000 CMAP Chemical Perturbation Consensus Signatures

Set type: small molecule perturbation
Association: gene-small molecule associations by differential expression of gene following small molecule perturbation
Measurement: gene expression by L1000 assay

Increased expression (218):
CACNG5, HTRA2, ACTB, DENND6B, UBAP2L, LRP5, CAPN15, DAZAP1, RASA3, HIP1, LMNA, MRPL12, ADAM15, APH1A, GSTZ1, PAPPA, DBNDD1, SERPINE1, SNAI1, N4BP3, SMC3, AQP5, PEPD, RAD23A, SLC29A2,
GDF5, GLRA2, PDE6G, CCND3, MATN1, PFN1, TRIP6, KLF15, DDX51, LRP6, LRFN4, RALGDS, CDK9, DLGAP4, DEAF1, LRRC41, PRB3, CENPB, MACF1, CDC50A, POTEKP, TRPV4, TET3, PXN, GSR,
NAA15, CHPF2, BMP10, PCDHGA10, DTX2, PXDC1, NFIC, FCER2, ENG, ARHGEF11, MAPRE3, CLIP2, GRINA, AQP6, S100A3, ARHGEF1, PPP2CB, GTPBP4, TNFAIP1, ACTN4, PRB1, FOXA2, IL1RAPL2, CCDC85B, ZDHHC24,
EIF4G1, KRT81, ZFP36, TMEM259, MGAT4B, KCNQ3, SEC14L1, TRAF4, PCDHGA3, CSF1, PODXL, INPPL1, CTSZ, ACTR1B, NISCH, COL4A1, MELTF, TAL1, IER3, HEG1, UXT, FHL3, PIP4K2B, TPM4, KTN1,
SYNJ2, TGIF2, PLEKHM2, SNTB1, PTCH2, TFF2, APOE, TGFB1, RAPGEF1, KCNQ1DN, CALR, PGAP6, GABBR2, PARVB, DRC4, ZNRF4, FTSJ1, SF3B4, FHOD1, ESRRA, NDST1, WDR55, MEGF8, TXNRD1, YES1,
ABCC3, PRB4, AKAP1, IL12RB1, ESF1, CHD4, CFAP298, VASP, KCNC4, ARHGAP35, MVP, MAP1B, AGPAT2, MDFI, GATAD2A, RGS6, OTOF, HYAL1, NTS, GOLGA2, BYSL, CLCNKB, DOCK6, TMEM43, ARID1A,
GSK3A, WWC2, GRAP2, KDM5B, CDR2L, MSI1, SLC17A9, BRPF1, LTA, ZBTB18, RFTN1, TPM2, PPRC1, CLUH, BET1L, STEAP3, ZYX, PSKH1, TOM1L2, ZBTB38, DVL1, BTBD2, RPS6KA4, SMARCA1, TRPC2,
POLR3D, BMERB1, FARSA, TBC1D16, COL6A1, RAB3D, ARSD, TADA3, PML, BFSP1, PACS1, KCNK5, CASR, PLIN3, ARRB1, ALPP, ERICH1, ARFIP2, LSM14B, GPR37L1, ZEB1, COL18A1, SPTBN1, GMIP, CLCF1,
KLF13, IHH, CHRNG, TNC, PPP1R14B, VAC14, PMPCA, UBXN7, STRN4, ZNF219, POU5F1B, HS6ST1, NSMF, FLVCR2, GTF3C5, MC1R, ICOSLG, HMGA1

Decreased expression (278):
EIF5A2, RBM6, SEC61A2, ANO3, TLR3, THAP10, CCDC121, ZNF571, ZNF304, POLR3B, MED7, TMEM127, PARP16, FAM186A, KCNAB1, GPRASP3, REPS2, CACNA2D3, ZNF329, JADE3, ZBTB3, ZNF34, ZNF675, SKIL, ATP6V1E1,
RYR2, BRAP, LIPT1, GAN, ORC5, PARN, ZNF10, SPATA7, DEFB126, TKTL1, AGA, XPO4, FERRY3, ZNF184, TRAPPC2, ZNF770, N4BP2L2, R3HCC1L, ZNF177, ZSCAN16, VCPIP1, ZNF484, TMEM254, ZBED8, GDAP2,
NSUN3, MEIS2, COQ7, ZNF419, SLC4A8, ZCCHC4, ERI2, ZSCAN9, C10orf88, LRRC49, ZKSCAN4, ZNF174, ERO1B, IQCH, PCLO, WDR25, SCUBE2, DCAF17, TMEM35A, PDZRN4, KIF15, CLGN, OMD, H3-3B, DGKE,
TRAIP, CWH43, ZFP64, SPAG11B, UPK1A, THAP9, UFD1, PCTP, KIF18A, SP140L, ADAM7, ROR2, ZNF45, IFT74, OGN, FAM111A, TRIM52, AAGAB, BTBD8, ZSCAN32, BLZF1, GPR85, LINS1, ZNF254, HTR4,
ASB7, ADRB2, SFMBT1, ZNF492, WDR41, INTS14, CCP110, CC2D2B, KCNMB4, MED21, NEK4, YIPF1, PLEKHA8P1, GPATCH2, PLBD1, CORIN, ZNF222, RADX, PLGRKT, NUDT2, FAAH, ORC4, PSPH, ZFX, ADAP2,
DHRS7, ENDOU, PYROXD1, ENOX1, EPPIN, RALGAPB, ACTR6, FBXO3, CSTF1, ZNF468, WWP1, ANKMY2, TMEM144, ZNF180, FEM1C, ZNF140, TBP, KPNA5, MANBA, MRPL40, TMED2, DTWD1, OXSM, MTERF1, FAM204A,
ZBTB6, CDC23, PLK4, SPINT3, SP110, MRNIP, ZNF234, CLEC7A, BMP2K, CILP, GRM5, MTNAP1, SLC48A1, C1orf174, PSMC3IP, SLC5A12, PTGES3, MCF2L2, ZNF410, ZNF134, P2RY1, SLC2A8, CENPI, RWDD2A, UBA7,
DET1, GTF2E1, KATNA1, ACTR8, MAN2B2, CENPQ, ZNF35, UPK3A, TMEM106C, PARPBP, SPINK1, ZNF391, TTC12, LYPD3, ADPGK, ECHDC2, MOB3B, ZNF227, VAV3, GPATCH2L, LDHAL6B, MYOM2, NR2C2, SLC35F5, ZNF764,
REXO5, CEP135, H1-5, ZNF211, RNF34, ADGRV1, RASL11B, CEP97, SLC67A2, SPAG1, SAP30L, FAABTP, STAG3L4, EDDM3A, CT55, TMEM45A, KRABD4, TRPS1, ARHGEF3, HILPDA, CHCHD7, CNOT4, TAC1, BARD1, ZNF223,
ZNF200, TAS2R16, SPECC1L, LDB3, ARMCX5, BCAS1, RUNDC3B, RAB11FIP2, ZNF529, ZCCHC10, CPEB3, RAB5B, BBS10, C2orf42, DLX2, SIM1, PRIM1, BLNK, NPL, TBX3, SUV39H2, SLC26A3, ZNF16, TPSAB1, ZNF8,
PPP2R3C, MFAP3, PKP2, ALDH3B2, RAD52, TMEM33, MED31, TGS1, RGS7, H2AC8, PRDM4, DNM3, ARL6IP1, PRPS1L1, TLR1, NAT1, GNRHR, SAYSD1, SNAP29, ACP3, ACADSB, ZNF518A, AGO4, FCF1, GAB1,
CCNG2, RBM22, CYP7B1
